Gene list: Genes Down-Regulated In OPCs Of HD Patients Vs Control PMID32681824
Species: Mus musculus
Database: Enrichr library HDSigDB Mouse 2021
Study: PMID:32681824
Set type: gene signatures collected for Huntington's disease research
Resource: https://www.hdinhd.org/

Genes (342):
Abca1, Abcg1, Abhd2, Actb, Actg1, Adgrg1, Adk, Afap1, Agap1, Agbl4, Ahi1, Aig1, Amz1, Ankrd10, Anks1b, Ankub1, Apcdd1, Apod, Apoe, Apoo, Armcx4, Arpp19, Asic2, Astn2, Atf7ip2,
Atp1a1, Atp2b1, Auts2, B2m, Bach1, Basp1, Bcan, Bcl2l14, Bex1, Bex3, Bex6, Bicd1, Birc6, Brinp1, C1ql1, Cacna1e, Cacna1g, Cacna2d1, Cacna2d3, Cacnb2, Cadps, Calm1, Ccdc14, Ccdc66, Ccser2,
Cd46, Cd63, Cd9, Chd9, Cirbp, Ckb, Clvs1, Cmc2, Cntn5, Col11a1, Col9a1, Col9a2, Col9a3, Coxfa4, Cpe, Crem, Crlf3, Cryab, Cspg5, Cst3, Ctnna3, Cxadr, Dbi, Ddah1, Ddx18,
Ddx24, Ddx5, Dnah11, Dnm1l, Dpysl3, Dynll1, Edil3, Eef1a1, Eid1, Eif1, Eif4a2, Eml4, Enah, Enox1, Epc1, Ephb1, Epn2, Fam110b, Fbln2, Fermt1, Fhod3, Fnbp4, Foxn2, Fth1, Fus,
Galnt1, Galnt13, Galnt2, Galnt7, Galr1, Gapdhrt2, Ghr, Gins3, Gmds, Gnptab, Golga2, Golm1, Gpatch2, Gpatch2l, Gpc5, Gpc6, Gpcpd1, Gpm6a, Gpnmb, Gpr155, Gpr17, Gprasp3, Gria2, Hectd1, Hecw1,
Herc1, Hfm1, Hmgn1, Hnrnpa2b1, Hnrnpc, Hnrnpdl, Hnrnpr, Hspa5, Ica1, Il1rap, Itm2b, Itm2c, Itpr2, Kcnh8, Kcnq1, Kcnt2, Kctd16, Kif3a, Klhl23, Klhl28, L3mbtl4, Lama4, Lima1, Lnx1, Lpgat1,
Lrfn5, Lrmda, Lrp6, Lrrc7, Lrrfip1, Lrrfip2, Mapk8, Marcksl1, Mbp, Mdh1, Meis2, Mff, Mgst1, Mon2, Mpped2, Mroh9, Mrps5, Mthfs, Myo16, Myt1l, N4bp2l2, Naalad2, Napepld, Ncald, Ndufv1,
Nedd9, Nhsl1, Nkain4, Nktr, Nova1, Nr6a1, Nrxn3, Nsf, Nt5e, Ntng1, Ntrk2, Olig1, Ormdl1, Osbpl8, P2ry14, P3h2, Pak1, Pard3b, Pbp2, Pbx3, Pcmtd2, Pcnx4, Pcp4, Pcsk1n, Pdcd6ip,
Pde4d, Pde5a, Pdxdc1, Per3, Pgrmc1, Phactr1, Phykpl, Pigc, Plat, Plce1, Pllp, Plp1, Plppr1, Pmepa1, Pmp2, Pnn, Ppp1r9a, Ppp2r3a, Prkcb, Prmt2, Prpf4b, Psap, Ptn, Ptprt, Ptprz1,
Rab11a, Rab3c, Ranbp17, Rap1gap, Rapgef5, Rasal2, Rbfox1, Rbm39, Rcn2, Rdx, Rev3l, Rfx4, Ric3, Rims2, Rnf111, Robo2, Rpl10-ps3, Rpl10a, Rpl11, Rpl13, Rpl14, Rpl15, Rpl23a, Rpl29, Rpl30,
Rpl6, Rps15, Rps7, Rtn4, Ryr2, Ryr3, S100b, Saraf, Sat1, Sbf2, Scarb2, Scg3, Scg5, Scrg1, Secisbp2, Senp7, Serinc5, Serpine2, Sfpq, Sgcd, Sgce, Sgcz, Shc3, Shisa6, Shisa9,
Shroom4, Slc1a3, Slc22a17, Slc24a3, Smchd1, Snap25, Snrnp70, Son, Sorbs2, Sox4, Spata6, Spcs2, Spon1, Spred1, Srp14, Srsf11, Srsf5, Srsf7, Strbp, Sumf1, Susd1, Susd4, Syn2, Syn3, Syt11,
Syt14, Taf1d, Tarbp1, Tax1bp1, Tcf7l1, Terf2ip, Thbs4, Timp3, Tmbim6, Tmem163, Tmsb4x, Tnk2, Tns1, Trpc1, Tsc22d1, Tspan7, Ttc17, Ttc6, Tuba1a, Tuba1b, Tubb2a, Tubb2b, Tut4, U2surp, Ubb,
Ubc, Uggt2, Unc79, Upf3a, Upp2, Uri1, Usp54, Vegfa, Wdpcp, Wsb1, Xrcc5, Xylt1, Yme1l1, Zdhhc21, Zfhx3, Zfyve16, Zmat1
